Pemetrexed_SW 1088
Homo sapiens, Harmonizome dataset Tahoe Therapeutics Tahoe 100M Perturbation Atlas

Pemetrexed perturbation in SW 1088 cell line (Tahoe Therapeutics)

Set type: drug perturbation
Association: gene-drug perturbation associations by differential expression of gene following drug perturbation
Measurement: gene expression by RNA-seq

Increased expression (100):
- ZC3HAV1 (zinc finger CCCH-type containing, antiviral 1)
- COL6A3 (collagen type VI alpha 3 chain)
- FAM13A (family with sequence similarity 13 member A)
- MAP4K4 (mitogen-activated protein kinase kinase kinase kinase 4)
- HSP90AB1 (heat shock protein 90 alpha family class B member 1)
- MYH9 (myosin heavy chain 9)
- FNDC3B (fibronectin type III domain containing 3B)
- ARRDC3 (arrestin domain containing 3)
- HSP90AA1 (heat shock protein 90 alpha family class A member 1)
- ELL2 (elongation factor for RNA polymerase II 2)
- TENT5A (terminal nucleotidyltransferase 5A)
- PTMA (prothymosin alpha)
- UBR5 (ubiquitin protein ligase E3 component n-recognin 5)
- RSAD2 (radical S-adenosyl methionine domain containing 2)
- HNRNPU (heterogeneous nuclear ribonucleoprotein U)
- DDX1 (DEAD-box helicase 1)
- HNRNPA1 (heterogeneous nuclear ribonucleoprotein A1)
- RBM39 (RNA binding motif protein 39)
- PABPC1 (poly(A) binding protein cytoplasmic 1)
- FLNB (filamin B)
- TXNIP (thioredoxin interacting protein)
- MSN (moesin)
- MATR3 (matrin 3)
- HOOK2 (hook microtubule tethering protein 2)
- PKM (pyruvate kinase M1/2)
- SHB (SH2 domain containing adaptor protein B)
- ABLIM3 (actin binding LIM protein family member 3)
- STAT3 (signal transducer and activator of transcription 3)
- COL1A1 (collagen type I alpha 1 chain)
- YWHAE (tyrosine 3-monooxygenase/tryptophan 5-monooxygenase activation protein epsilon)
- PPP1R15A (protein phosphatase 1 regulatory subunit 15A)
- FLNA (filamin A)
- KDM3A (lysine demethylase 3A)
- ACTN4 (actinin alpha 4)
- KLF7 (KLF transcription factor 7)
- KDM6A (lysine demethylase 6A)
- AFAP1 (actin filament associated protein 1)
- ESYT2 (extended synaptotagmin 2)
- GOLPH3 (golgi phosphoprotein 3)
- VIM (vimentin)
- LUC7L3 (LUC7 like 3 pre-mRNA splicing factor)
- FBXO32 (F-box protein 32)
- HMGA1 (high mobility group AT-hook 1)
- IFIT3 (interferon induced protein with tetratricopeptide repeats 3)
- IGFBP5 (insulin like growth factor binding protein 5)
- COL1A2 (collagen type I alpha 2 chain)
- UBAP1 (ubiquitin associated protein 1)
- TNIP1 (TNFAIP3 interacting protein 1)
- INHBA (inhibin subunit beta A)
- ZMYM2 (zinc finger MYM-type containing 2)
- ZNF638 (zinc finger protein 638)
- WTAP (WT1 associated protein)
- HILPDA (hypoxia inducible lipid droplet associated)
- P4HA1 (prolyl 4-hydroxylase subunit alpha 1)
- DSCAM (DS cell adhesion molecule)
- TNFRSF10B (TNF receptor superfamily member 10b)
- TLK1 (tousled like kinase 1)
- HUWE1 (HECT, UBA and WWE domain containing E3 ubiquitin protein ligase 1)
- USP3 (ubiquitin specific peptidase 3)
- MAP2K1 (mitogen-activated protein kinase kinase 1)
- PPP2R2A (protein phosphatase 2 regulatory subunit Balpha)
- IFIT2 (interferon induced protein with tetratricopeptide repeats 2)
- SLC8A1 (solute carrier family 8 member A1)
- KLC1 (kinesin light chain 1)
- NKD1 (NKD inhibitor of Wnt signaling pathway 1)
- TFG (trafficking from ER to golgi regulator)
- RNF24 (ring finger protein 24)
- NUMA1 (nuclear mitotic apparatus protein 1)
- HIF1A (hypoxia inducible factor 1 subunit alpha)
- BRWD1 (bromodomain and WD repeat domain containing 1)
- WAC (WW domain containing adaptor with coiled-coil)
- BHLHE40 (basic helix-loop-helix family member e40)
- TMEM245 (transmembrane protein 245)
- TET2 (tet methylcytosine dioxygenase 2)
- RPL7 (ribosomal protein L7)
- PDE10A (phosphodiesterase 10A)
- NALF1 (NALCN channel auxiliary factor 1)
- PDGFRB (platelet derived growth factor receptor beta)
- TENT2 (terminal nucleotidyltransferase 2)
- MYL6 (myosin light chain 6)
- HNRNPDL (heterogeneous nuclear ribonucleoprotein D like)
- RPL23 (ribosomal protein L23)
- SLMAP (sarcolemma associated protein)
- NDRG1 (N-myc downstream regulated 1)
- BBX (BBX high mobility group box domain containing)
- GNPDA1 (glucosamine-6-phosphate deaminase 1)
- MEF2A (myocyte enhancer factor 2A)
- IGF2 (insulin like growth factor 2)
- ATP13A3 (ATPase 13A3)
- NAP1L1 (nucleosome assembly protein 1 like 1)
- ABCA1 (ATP binding cassette subfamily A member 1)
- COL5A2 (collagen type V alpha 2 chain)
- APOB (apolipoprotein B)
- AMPD3 (adenosine monophosphate deaminase 3)
- PTPRJ (protein tyrosine phosphatase receptor type J)
- ANKRD11 (ankyrin repeat domain 11)
- PDK3 (pyruvate dehydrogenase kinase 3)
- SLC2A1 (solute carrier family 2 member 1)
- CSDE1 (cold shock domain containing E1)
- MIER1 (MIER1 transcriptional regulator)

Decreased expression (100):
IGFBP3, TGFBI, GAPDH, LOX, HMGA2, HLA-B, SDC4, CDH13, COL6A2, SEMA5A, FN1, F3, SEC31A, EGFR, SERPINE2, CXCL8, IL6, AKAP9, HSPA5, RAI14, TTC3, HSP90B1, TMEM158, ERRFI1, CD44,
COL5A1, VCL, CDK13, BBS9, FBXO11, STC1, HDLBP, AHNAK, MKLN1, FNIP1, ZSWIM6, TPM4, TPST1, GOLGA4, LIMS1, PDIA3, INTS6, ATXN1, GFPT1, RABGEF1, TNS3, DPYD, GNB1, MON2, ITGA2,
CALU, SLC4A7, GBE1, GOLGB1, CLIP2, COG6, SLC25A37, PTGS2, PTGES2, HLA-C, NBEAL1, HM13, TIMP3, B2M, SPDYA, COL6A1, FBXW7, PNPLA8, MICAL3, CADM1, TAS2R14, PRSS23, ANKHD1, HYCC1, ALK,
ERC2, TBCA, P4HA2, EXT1, CANX, VEGFC, MMP12, SCFD2, HERC4, GLG1, CDK6, MAP4, BRIP1, SEC24D, ITPR1, RBMS1, N4BP2L2, OGDH, PPIP5K2, ANKIB1, ROS1, ARHGEF10, SOX5, BACE2, HLA-A
